Gene set: CPC006 PC3 6H-penfluridol-30.0
Species: Homo sapiens
Database: Enrichr library LINCS L1000 Chem Pert
Set type: genes differentially expressed after treatment with a drug or compound
Resource: https://clue.io/

Up-regulated or higher (174):
AASS, ADAMTS7, ADCY2, ADCYAP1, ADH5, AK2, AMDHD2, APMAP, APOE, APPBP2, ARHGAP33, ARHGAP35, ARID5B, ARL4D, ARL6IP1, ARL8B, ARMC1, ART1, ATP1A1, ATP2C1, AURKA, BCL7C, C11orf71, C1orf116, C5,
CA14, CA3, CACNA1I, CACNG4, CACNG5, CALU, CAV2, CBLL1, CCDC59, CCKBR, CCL25, CCND1, CCND2, CCR9, CD44, CDC14B, CDH3, CDK13, CDKN1C, CEP104, CEP72, CEP76, CHKB, CLCNKB, COL10A1,
COL1A1, COPZ2, CPD, DDX31, DERA, DGCR11, DICER1, DLGAP4, DNAH6, DUSP5, DYSF, EDA, EDA2R, EI24, ELF5, EMC7, EN1, ENPP1, ENTREP3, EPHA7, EPOR, ESR1, FAIM, FBXL12, FOXC2,
FZD3, GABBR2, GABRB3, GGA2, GLP2R, GPR107, GPR22, GRIK1, GTF2E2, H2BC4, H4C4, HDGFL3, HEMK1, HLA-DRA, HNF4G, HOMER2, HSD17B11, HSP90B1, HSPH1, ICOS, IFNGR1, IGFBP1, IGHM, IGSF9B, INKA2,
INTS9, ITM2B, JPT2, KBTBD11, KCNK5, KDM4A, L1CAM, LAP3, MELK, MNAT1, NABP1, NCR1, NOS3, NOTCH1, NOX4, NPEPL1, NPHP4, NPM1, NPTN, NPTX1, ODR4, OGFRL1, P4HA2, PAGR1, PAX4,
PHKB, PKLR, PLCB3, PLCE1, PLSCR2, PLXDC1, PLXNA1, PNP, PODXL, PPCDC, PPP1R14B, PRCP, PTK2B, PTMA, PTPRF, RAD50, RASL12, REEP4, REEP5, REG1CP, RFPL2, RFX1, RPA1, RPL18, RRAGA,
RREB1, SIGLEC8, SLC27A3, SLC29A1, SLC30A10, SMYD3, SORBS3, SOX11, SPAG7, SYK, TAF1A, TAOK1, TCP10L3, TMEM97, TRIM13, UBQLN2, UTP14A, WNT7A, WSB2, ZNF586, ZWILCH, ZWINT, ZXDB, ZXDC

Down-regulated or lower (40):
NALF2 CASP2 ACTL7A BHMT2 CHN2 DKFZP434A062 HSD17B12 HNRNPH2 KRT31 EPX DENR CSTF1 STX1A MICALL1 C2CD2 ACOT7 SINHCAF COLGALT2 FBXO5 CTNNA1 PDLIM1 RAB21 BBS4 CHL1 ADCY2
STAT5B LINC01565 GABRR2 TRIM2 COPB2 ELP5 NGRN ITCH ATP2B1 PIN1 DTNB KDELR2 CLUL1 CYP1A1 EVA1B
